# POU3F1

Organism: Homo sapiens
Source: Harmonizome dataset CM4AI KOLF21J CRISPRi Gene Perturbation Atlas
Set type: gene perturbation
Association: gene-gene perturbation associations by differential expression of gene A following perturbation of gene B
Measurement: gene expression by RNA-seq

POU class 3 homeobox 1.  (NCBI Entrez Gene Database, 5453)

Increased expression (250):
CCDC178, LBP, GDF6, LMNTD1, RNF222, AMBP, PPP1R14D, DPPA3, AMER3, CPLX3, CPLX4, CFAP206, KCND3, PRSS50, ZPLD1, ADAM21, GJA4, NOTUM, MFSD6L, ASCL3, TPH1, LRRC10B, LURAP1L, TMEM229A, C8orf74,
YY2, CNTN6, MGARP, DLX4, FABP12, CD69, KHDC3L, PSCA, CSAG1, GATA1, TDRD9, SIM1, NR2F2, PRSS21, MLN, RNASE9, TBC1D3B, SGCA, FOLH1, SPAG8, TMEM190, PRDM1, WNT16, ABCA10, LGALS4,
BNC1, C1orf141, GRXCR1, CCDC17, IGFL4, TEX101, KLRK1, HEATR9, IL22RA1, SCN10A, DNASE1L3, WDR87, FGF21, FPR3, ARHGDIG, IZUMO4, SCRG1, COL7A1, ELF4, CDX1, LILRA6, UGT1A8, SIM2, TMEM151A, PABPC1L2A,
RSPO1, SSTR3, DIRAS2, LYNX1, NRROS, ABCG5, PTGER2, TIMD4, NINJ2, HES5, C1orf162, PCDHGB3, ADTRP, KLRF1, DSG3, PAX6, PAX4, PTGER1, DRC5, DIPK1C, TAF7L, CDH10, H2AC1, CLEC20A, FOXE3,
IL1A, CYP26B1, AKNAD1, KLF1, DIPK2B, MRLN, CCDC163, CST7, RSPH10B2, HHATL, CXCR4, LCN1, H3C3, ACP7, GOLGA8J, MOS, LINC02762, SMIM32, RIPK3, KLHDC1, GAS2L2, SPEGNB, TMEM247, CLEC4A, C20orf144,
CIMAP1B, PRPH, TRAK1, PLA2G12B, NTN5, DLX2, C1orf232, MATCAP2, CCL27, CD300LF, COL22A1, GH2, VTCN1, POTEF, ARX, EPO, EPX, NUTM2F, AQP1, RAG1, ARGFX, GALNT9, CHRDL2, LANCL3, CDCP2,
MMP13, MMP11, HBG2, TGM4, C5AR2, SUN3, ERMN, ZHX2, CIDEC, MISP3, SLF1, ALAS2, PCDHGB4, EPOP, H2BC1, NTSR1, LPAR5, MC5R, HSPB2, PRAME, FOSB, CSF3R, SPATS1, EIF4EBP3, OAZ3,
MMD2, PLEKHG4, GABARAPL1, ZNF226, TIMM13, LRRK1, P3H4, HLA-E, COMMD7, TMEM183A, STARD6, AVP, CMTM5, LYVE1, NPC2, BMP7, MYC, PGAM2, RAI2, PRDX3, CUEDC2, TRIM54, GTF2H5, SLC2A8, CD53,
MORC3, DYNC1LI2, HLCS, PSPH, EMC10, CCND1, CEP57, MYBL2, EPHX2, ANXA2, SDC1, PEX6, CCNL1, SPMIP5, ADNP, TBL3, CRABP2, ADPRS, SLCO4A1, MTHFD2L, RPS3, PGM2L1, RPL10A, MAPK10, GPC5,
ALS2, FBXL15, ATP6V0B, EPHX4, DDX25, AMPD3, COLEC12, SNX4, CKS2, NDEL1, SPAG17, EPS8L2, SNRPN, LRP2BP, SVEP1, KCNG2, LAT, KCND1, G0S2, CACNB3, IL23A, GABRR2, NDUFB1, SYDE1, GPHRB

Decreased expression (125):
- STBD1 (starch binding domain 1)
- CLIC6 (CLIC family member 6)
- UBE2J1 (ubiquitin conjugating enzyme E2 J1)
- S100A6 (S100 calcium binding protein A6)
- HCST (hematopoietic cell signal transducer)
- TRPV4 (transient receptor potential cation channel subfamily V member 4)
- SLC26A11 (solute carrier family 26 member 11)
- SMIM24 (small integral membrane protein 24)
- FNBP4 (formin binding protein 4)
- ADGRL4 (adhesion G protein-coupled receptor L4)
- SLC35E4 (solute carrier family 35 member E4)
- DNAAF8 (dynein axonemal assembly factor 8)
- MARCHF9 (membrane associated ring-CH-type finger 9)
- ARRDC3 (arrestin domain containing 3)
- DRG2 (developmentally regulated GTP binding protein 2)
- NPIPA7 (nuclear pore complex interacting protein family member A7)
- VCX (variable charge X-linked)
- LPO (lactoperoxidase)
- RSPH1 (radial spoke head component 1)
- SHISA3 (shisa family member 3)
- ADAM29 (ADAM metallopeptidase domain 29)
- SCIN (scinderin)
- RNASE1 (ribonuclease A family member 1, pancreatic)
- CPB2 (carboxypeptidase B2)
- CHCT1 (CHD1 helical C-terminal domain containing 1)
- TACSTD2 (tumor associated calcium signal transducer 2)
- NR1I2 (nuclear receptor subfamily 1 group I member 2)
- ERAS (ES cell expressed Ras)
- TMEM278 (transmembrane protein 278)
- SERPINE1 (serpin family E member 1)
- HORMAD2 (HORMA domain containing 2)
- TOMM20L (translocase of outer mitochondrial membrane 20 like)
- MYCT1 (MYC target 1)
- CXCL1 (C-X-C motif chemokine ligand 1)
- SPNS2 (SPNS lysolipid transporter 2, sphingosine-1-phosphate)
- A1CF (APOBEC1 complementation factor)
- FBXO32 (F-box protein 32)
- PCDHGB7 (protocadherin gamma subfamily B, 7)
- KCNS1 (potassium voltage-gated channel modifier subfamily S member 1)
- PCDHGA7 (protocadherin gamma subfamily A, 7)
- CSDC2 (cold shock domain containing C2)
- MAGEB17 (MAGE family member B17)
- HLA-DMB (major histocompatibility complex, class II, DM beta)
- ADAM11 (ADAM metallopeptidase domain 11)
- RPA4 (replication protein A4)
- TRIM58 (tripartite motif containing 58)
- CXCR5 (C-X-C motif chemokine receptor 5)
- ORAI2 (ORAI calcium release-activated calcium modulator 2)
- MAFB (MAF bZIP transcription factor B)
- EIF3G (eukaryotic translation initiation factor 3 subunit G)
- CUBN (cubilin)
- MYO15A (myosin XVA)
- GABPA (GA binding protein transcription factor subunit alpha)
- C3orf52 (chromosome 3 open reading frame 52)
- ST3GAL2 (ST3 beta-galactoside alpha-2,3-sialyltransferase 2)
- BMP6 (bone morphogenetic protein 6)
- HELB (DNA helicase B)
- MACIR (macrophage immunometabolism regulator)
- SDE2 (spliceosome associated SDE2)
- CSNK1A1 (casein kinase 1 alpha 1)
- KDM8 (lysine demethylase 8 (putative))
- SLC6A16 (solute carrier family 6 member 16)
- ACCS (1-aminocyclopropane-1-carboxylate synthase homolog (inactive))
- LOC107985101 (uncharacterized LOC107985101)
- CBX1 (chromobox 1)
- TOP6BL (TOP6B like initiator of meiotic double strand breaks)
- MLYCD (malonyl-CoA decarboxylase)
- CWF19L2 (CWF19 like cell cycle control factor 2)
- SPDYE10 (speedy/RINGO cell cycle regulator family member E10)
- C10orf90 (chromosome 10 open reading frame 90)
- MMP26 (matrix metallopeptidase 26)
- KCNK2 (potassium two pore domain channel subfamily K member 2)
- FNDC3B (fibronectin type III domain containing 3B)
- UBE2E2 (ubiquitin conjugating enzyme E2 E2)
- SLC26A3 (solute carrier family 26 member 3)
- PABPC5 (poly(A) binding protein cytoplasmic 5)
- ABHD8 (abhydrolase domain containing 8)
- CPNE4 (copine 4)
- TRIM52 (tripartite motif containing 52)
- NIFK (nucleolar protein interacting with the FHA domain of MKI67)
- RIMOC1 (RAB7A interacting MON1-CCZ1 complex subunit 1)
- RBBP7 (RB binding protein 7, chromatin remodeling factor)
- DDHD2 (DDHD domain containing 2)
- TP53RK (TP53 regulating kinase)
- ZNF264 (zinc finger protein 264)
- NLE1 (notchless homolog 1)
- SLC16A13 (solute carrier family 16 member 13)
- SYNPR (synaptoporin)
- NRP2 (neuropilin 2)
- FYB2 (FYN binding protein 2)
- SALL2 (spalt like transcription factor 2)
- MYBPC2 (myosin binding protein C2)
- EMC9 (ER membrane protein complex subunit 9)
- C5orf24 (chromosome 5 open reading frame 24)
- ATRNL1 (attractin like 1)
- ARMC5 (armadillo repeat containing 5)
- PPP1R3E (protein phosphatase 1 regulatory subunit 3E)
- TMEM158 (transmembrane protein 158)
- TSPAN10 (tetraspanin 10)
- DGKG (diacylglycerol kinase gamma)
- DCX (doublecortin)
- SUN2 (Sad1 and UNC84 domain containing 2)
- ZNF619 (zinc finger protein 619)
- SLC25A18 (solute carrier family 25 member 18)
- STPG2 (sperm tail PG-rich repeat containing 2)
- ZNF76 (zinc finger protein 76)
- PICALM (phosphatidylinositol binding clathrin assembly protein)
- GMPR2 (guanosine monophosphate reductase 2)
- SDK2 (sidekick cell adhesion molecule 2)
- POPDC3 (popeye domain cAMP effector 3)
- RBMS2 (RNA binding motif single stranded interacting protein 2)
- TIPIN (TIMELESS interacting protein)
- SDC2 (syndecan 2)
- SPECC1 (sperm antigen with calponin homology and coiled-coil domains 1)
- SEMA5A (semaphorin 5A)
- GAP43 (growth associated protein 43)
- CDYL2 (chromodomain Y like 2)
- GSE1 (Gse1 coiled-coil protein)
- ZFP42 (ZFP42 zinc finger protein)
- MSH4 (mutS homolog 4)
- TM2D3 (TM2 domain containing 3)
- PHLDB3 (pleckstrin homology like domain family B member 3)
- SLC27A3 (solute carrier family 27 member 3)
- UCKL1 (uridine-cytidine kinase 1 like 1)
- ZSCAN20 (zinc finger and SCAN domain containing 20)
